# CPC006 THP1 6H-parthenolide-10.0

Organism: Homo sapiens
Source: Enrichr library LINCS L1000 Chem Pert
Set type: genes differentially expressed after treatment with a drug or compound
Resource: https://clue.io/

Up-regulated or higher (67):
ADGRE5, ADSL, EIF4ENIF1, ATG13, ARHGAP35, CGREF1, CAPRIN1, EDA, CDH17, TAFAZZIN, ATP6V0E1, CCNA2, HRH3, CD6, ABCC6, AMZ2, ABCC8, ELSPBP1, UTP25, CNOT6, LAP3, TMEM109, KIAA0753, CH25H, C5orf15,
ODR4, PKLR, CD33, H4C4, DPT, P4HA2, CAP2, ABCF2, STX1A, EAF2, SIKE1, SYNGR3, TATDN2, RNASEH2A, GRWD1, PODXL, KLHL35, NSUN7, FN1, HGD, HDGFL3, RECK, CIZ1, BABAM2, DMPK,
FCER1G, NAP1L1, CD36, BPESC1, ADCY2, SIGLEC8, SLC35F2, CDK13, CRIPT, NTRK2, FOXM1, CNOT8, MLF1, TDRD3, DENR, IFI44L, PTK2B

Down-regulated or lower (84):
- ALDOA (aldolase, fructose-bisphosphate A)
- ANAPC5 (anaphase promoting complex subunit 5)
- SKP1 (S-phase kinase associated protein 1)
- RAI14 (retinoic acid induced 14)
- DLEC1 (DLEC1 cilia and flagella associated protein)
- C6orf62 (chromosome 6 open reading frame 62)
- NFIB (nuclear factor I B)
- KCNH4 (potassium voltage-gated channel subfamily H member 4)
- RBPJ (recombination signal binding protein for immunoglobulin kappa J region)
- CASP6 (caspase 6)
- COBLL1 (cordon-bleu WH2 repeat protein like 1)
- ZNF329 (zinc finger protein 329)
- MTMR2 (myotubularin related protein 2)
- B4GALT1 (beta-1,4-galactosyltransferase 1)
- GNB1L (G protein subunit beta 1 like)
- IL21R (interleukin 21 receptor)
- JAK2 (Janus kinase 2)
- COPE (coat protein complex I subunit epsilon)
- MYL9 (myosin light chain 9)
- ZYX (zyxin)
- SHTN1 (shootin 1)
- FDFT1 (farnesyl-diphosphate farnesyltransferase 1)
- ABHD2 (abhydrolase domain containing 2, acylglycerol lipase)
- CSGALNACT2 (chondroitin sulfate N-acetylgalactosaminyltransferase 2)
- SKIC2 (SKI2 subunit of superkiller complex)
- RASGRF1 (Ras protein specific guanine nucleotide releasing factor 1)
- FKBP4 (FKBP prolyl isomerase 4)
- CDC20 (cell division cycle 20)
- CHST5 (carbohydrate sulfotransferase 5)
- RPS6KA1 (ribosomal protein S6 kinase A1)
- DKC1 (dyskerin pseudouridine synthase 1)
- ZSCAN12 (zinc finger and SCAN domain containing 12)
- AP3S2 (adaptor related protein complex 3 subunit sigma 2)
- KLHL21 (kelch like family member 21)
- COPS7B (COP9 signalosome subunit 7B)
- CREBBP (CREB binding lysine acetyltransferase)
- KRT4 (keratin 4)
- ADAMTS7 (ADAM metallopeptidase with thrombospondin type 1 motif 7)
- ITCH (itchy E3 ubiquitin protein ligase)
- IPO9 (importin 9)
- GOLGA1 (golgin A1)
- CD40 (CD40 molecule)
- ACOT7 (acyl-CoA thioesterase 7)
- PPIA (peptidylprolyl isomerase A)
- ZSCAN16 (zinc finger and SCAN domain containing 16)
- CRLF3 (cytokine receptor like factor 3)
- AHR (aryl hydrocarbon receptor)
- CILP (cartilage intermediate layer protein)
- ATP2A3 (ATPase sarcoplasmic/endoplasmic reticulum Ca2+ transporting 3)
- TIMM9 (translocase of inner mitochondrial membrane 9)
- LEPR (leptin receptor)
- DAG1 (dystroglycan 1)
- AKAP13 (A-kinase anchoring protein 13)
- CRTAP (cartilage associated protein)
- ASB4 (ankyrin repeat and SOCS box containing 4)
- ATP8B2 (ATPase phospholipid transporting 8B2)
- ITSN1 (intersectin 1)
- BMP7 (bone morphogenetic protein 7)
- JPT2 (Jupiter microtubule associated homolog 2)
- CAPG (capping actin protein, gelsolin like)
- CDC14B (cell division cycle 14B)
- H2AC11 (H2A clustered histone 11)
- ETF1 (eukaryotic translation termination factor 1)
- ADRB3 (adrenoceptor beta 3)
- EYA2 (EYA transcriptional coactivator and phosphatase 2)
- CAPN10 (calpain 10)
- CREBZF (CREB/ATF bZIP transcription factor)
- C2 (complement C2)
- ZKSCAN4 (zinc finger with KRAB and SCAN domains 4)
- CLEC1B (C-type lectin domain family 1 member B)
- PIGH (phosphatidylinositol glycan anchor biosynthesis class H)
- CALU (calumenin)
- EPB41L2 (erythrocyte membrane protein band 4.1 like 2)
- KRT8P12 (keratin 8 pseudogene 12)
- TNIP1 (TNFAIP3 interacting protein 1)
- BCL6 (BCL6 transcription repressor)
- BTD (biotinidase)
- CTNNA1 (catenin alpha 1)
- CCHCR1 (coiled-coil alpha-helical rod protein 1)
- ENDOU (endonuclease, poly(U) specific)
- ZNF451 (zinc finger protein 451)
- ZZEF1 (zinc finger ZZ-type and EF-hand domain containing 1)
- H3C8 (H3 clustered histone 8)
- SINHCAF (SIN3-HDAC complex associated factor)
